# MCF7 ABEXINOSTAT 10NM 24H

Organism: Homo sapiens
Source: Enrichr library Sciplex Drug Perturbation Signatures 2025
Set type: genes differentially expressed after treatment with a drug or compound
Resource: https://jaspar.elixir.no/

Up-regulated or higher (500):
A4GALT, AACS, ABAT, ABCA12, ABHD11, ABL2, ACER3, ACTG1, ACTN1, ACTN4, ADAM15, ADAMTS17, ADCY5, ADGRG6, ADGRV1, AFF1, AGR2, ANK3, ANP32A, AOPEP, APBB2, APOD, AQP3, AREG, ARF4,
ARHGAP12, ARHGEF10L, ARID5B, ARL15, ARL6IP5, ATP1A4, ATP6V0D1, ATRNL1, ATXN1, AUTS2, AXIN1, B4GALT1, BAG3, BASP1, BBX, BCAM, BCAS3, BCL11B, BCL2L1, BLVRB, BMERB1, BMP5, BRWD3, BST2, C5AR2,
CA4, CAMK1D, CAPN1, CAPNS1, CASP8, CASZ1, CCDC83, CCN5, CCSER2, CD109, CD47, CDC37, CDH15, CDK18, CDK6, CDYL2, CEMIP2, CEP95, CERS4, CGN, CHCHD10, CHKA, CHST11, CLASRP, CLDN4,
CLU, CNN2, COL4A5, COL4A6, COL5A1, COX6C, COX7A2, CPA6, CPNE4, CRACD, CRIM1, CRKL, CSRP1, CTNND2, CTSD, CTSH, CYP24A1, CYRIB, CYTH3, DAAM1, DAND5, DBN1, DCAF5, DDX24, DENND2B,
DFFA, DHRS2, DLGAP4, DNAJB1, DNMBP, DOK7, DOP1A, DPEP2, DPM1, DPYSL2, DSCAM, DYNLL2, EEF1A2, EEIG1, EEIG2, EFNA5, EGFL7, EGLN3, EIF2AK3, EIF3A, ELF3, ELOVL5, ELOVL6, EML4, EPB41L1,
EPB41L5, EPS15, ERBB4, ERC2, ERRFI1, ESRP1, EXOC6B, FAM227B, FBXO16, FERMT2, FGD3, FGF12, FHIT, FKBP14, FLNA, FN1, FNIP2, FOS, FOXN3, FOXO3, FOXP1, FSTL4, FXYD4, GAB2, GALNT15,
GDPD1, GIPC1, GIPR, GLCCI1, GNAI2, GPR160, GPRC5A, GRAMD1A, GREB1, GSE1, GSN, GTF2IRD1, H3-3B, HACL2, HCFC1R1, HDAC1, HDAC7, HECW2, HIF1A, HIP1, HIPK2, HLA-B, HLTF, HMCN1, HNRNPR,
HSH2D, ID3, IER2, IER3, IFI27, IGF1R, IGF2BP2, IGFBP4, IGSF1, IKZF2, INPP4B, INVS, IQCN, IRS1, ISG20, ITGA2, ITGB1, ITPKC, JAZF1, JUND, KALRN, KCNK6, KCNMA1, KDM4C, KDM5B,
KDM6A, KIAA0513, KIAA0586, KIAA1217, KIDINS220, KIF1B, KIF5C, KLHL5, KRT10, KRT13, KRT18, KRT19, KRT8, KRT80, KYNU, LDAH, LDLR, LGALS1, LGALS3, LHFPL2, LITAF, LMAN1, LMBRD1, LMNA, LMTK3,
LOC102724023, LPIN1, LPP, LRSAM1, LSMEM2, LTBP3, LURAP1L, LY6E, LYPD6B, MACC1, MAP2K5, MAP3K1, MAP3K14, MAPK10, MAPT, MARCHF10, MARCKS, MAST4, MBD5, MBOAT7, MDK, MDM2, MEAK7, MED13L, MED6,
MGLL, MIA3, MICU1, MLLT3, MMP12, MPP2, MRC2, MRTFA, MSI2, MTSS1, MTUS1, MUC1, MUC16, MUSK, MXI1, MYADM, MYH14, MYH9, MYL12A, MYO1B, N4BP2L2, N4BP3, NALF1, NAV1, NCAM2,
NCEH1, NCOA3, NEBL, NECAB1, NECTIN1, NEDD9, NHS, NHSL3, NINL, NMNAT2, NOA1, NOTCH2, NPC2, NPTN, NR4A1, NRIP1, NT5C2, NT5E, NTN4, NUBPL, NVL, P3H4, PABPC1, PACS1, PALLD,
PANK3, PAPSS2, PAWR, PCDHB16, PCED1B, PEDS1, PGCKA1, PHF21A, PHLDB2, PIP5K1A, PKD1L2, PKIG, PKM, PLA2R1, PLD3, PLEKHB2, PLEKHH2, PLK2, PLOD2, PLS1, PLXND1, POTEF, PPARGC1B, PPHLN1, PPIB,
PPM1E, PPP2R2A, PPP2R2C, PRKCH, PRKCSH, PTCD3, PTGR1, PTPN12, PTPN13, PTPRJ, PTPRK, PYGL, QPRT, RAB11FIP1, RAB29, RAB31, RAP1GAP2, RASGRP1, RBM47, RBPMS, RHOC, RHOD, RIGI, RILPL1, RIMS2,
RNASE12, RNF114, RNF213, RNF223, RNF24, RNF43, RNFT1, ROBO1, RORA, RPL27, RPL28, RTN3, RUNX1, RUNX2, S100A10, S100A14, SALL4, SAMD12, SAMD4A, SBF2, SCD, SCD5, SCMH1, SCPEP1, SDK2,
SECISBP2L, SEMA3B, SEMA3C, SEMA4B, SEPHS2, SEPTIN9, SFTPA2, SGCG, SGPP1, SHC1, SIAH2, SKAP1, SLC11A2, SLC25A12, SLC25A25, SLC2A14, SLC38A1, SLC38A9, SLC41A2, SLC6A14, SLC7A2, SLC7A5, SLC9A7, SLCO3A1, SNAP29,
SNX29, SPOPL, SPRED2, SPTAN1, SPTBN1, SPTSSB, ST3GAL1, STAT6, STMN3, STOM, STON2, STOX2, SUCO, SULT2B1, SUSD4, SVIL, SYBU, SYDE2, SYMPK, SYT12, SYTL2, TANC2, TANK, TASP1, TBC1D9,
TCF7L2, TENM3, TEX14, TEX9, TGFB1, TGFB2, THBS1, THRB, TIMP3, TMED10, TMEM135, TMEM64, TMEM9, TMEM94, TMSB10, TMTC1, TNFRSF10B, TNFRSF11B, TNIK, TNNT1, TOM1L2, TP53INP1, TPD52, TPM1, TPM3,
TPM4, TRAK1, TRERF1, TRIM2, TRPS1, TSC22D2, TSPAN15, TSPAN9, TTC28, TTLL10, TUBA1A, TUBD1, TUT7, TXNIP, TXNRD1, UBE2D2, UBE2E2, UBL3, UBL4A, UBXN2A, UGCG, UGDH, ULK1, USP9X, VAMP8,
VCL, VMP1, WDR1, WDR26, WDR59, WIPI1, WWC1, WWTR1, XKR6, YWHAZ, ZBTB20, ZBTB46, ZFP36L1, ZFP36L2, ZMYND8, ZNF217, ZNF438, ZNF510, ZNF516, ZNF609, ZNF704, ZNF75A, ZNF804B, ZNFX1, ZNRF1

Down-regulated or lower (499):
ABHD2, ACAP2, ACYP2, ADAMTS19, ADARB1, ADCY1, ADNP, AGAP1, AHNAK, AKAP9, AMBRA1, ANKRD11, ANKRD13C, ANKRD17, ANKS1A, ANLN, AP1G1, APPBP2, ARHGAP11B, ARHGAP24, ARID1B, ARID2, ARID4A, ARID4B, ARIH1,
ARTN, ASAP1, ASH1L, ASPM, ATAD2, ATAD2B, ATL2, ATOSA, ATP2A2, ATP2B1, ATP9A, ATRX, ATXN3, AVL9, BAZ1A, BAZ2B, BCAP31, BCAS1, BCLAF1, BICDL1, BIRC6, BMPR2, BPTF, BRCA1, BRCA2,
BRD4, BRI3BP, BRIP1, BRMS1L, BRWD1, BTBD7, BTBD9, CACNG4, CALCR, CALR, CAMSAP2, CANX, CASK, CBX5, CCAR1, CCDC170, CCND1, CCNI, CCSER1, CCT2, CD151, CDC27, CDC42BPB, CDK19, CELSR1,
CELSR2, CENPF, CENPP, CEP350, CERS2, CHEK2, CHLSN, CKAP5, CLSTN1, CLTC, CNOT10, CNOT4, CNOT6, COL12A1, COMMD10, COP1, CORO1B, COX4I1, CPLANE1, CREBBP, CRK, CRTC1, CSDE1, CSE1L, CTBP2,
CTNNA1, CUL3, CUX1, CXXC5, CYP20A1, DARS1, DCAF7, DCDC2, DCPH1, DDX56, DENND1B, DENR, DERL1, DGKH, DHTKD1, DIAPH1, DIAPH3, DIDO1, DIP2A, DIP2B, DLG1, DLGAP3, DMXL2, DNAJC5, DNM2,
DNMT1, DOCK1, DPP7, DSPP, DYNC1H1, ECPAS, EEA1, EEF1D, EEF2, EIF3B, EIF4G1, EIF4G3, ELAPOR1, ELF2, ELOF1, ELP2, EMP2, ERBB3, ERBIN, ESR1, EVL, EZH2, FAF1, FAM168B, FAM193A,
FAM20B, FANCA, FANCI, FAU, FBXL17, FBXL20, FBXW7, FDPS, FGF13, FKBP4, FREM2, FRYL, FUT8, G2E3, GAPDH, GATA3, GDNF, GEN1, GFPT1, GFRA1, GLE1, GLG1, GMDS, GNA14, GNAQ,
GNAS, GOLGA4, GOLGB1, GPATCH2, GRHL2, GSK3B, GSPT1, HACD2, HDGFL3, HDLBP, HEATR6, HECTD1, HECTD4, HELZ, HERC1, HMGB1, HNRNPC, HNRNPU, HP1BP3, HS6ST3, HSP90AA1, HSP90AB1, HSPB1, IFI6, IGFBP5,
ILF3, INO80D, ITPR2, JMJD1C, KAT6A, KAT6B, KDM2A, KDM2B, KIF13A, KIF5B, KLHDC10, KMT2A, KMT2C, KMT2E, KMT5B, KNL1, KPNA2, LARGE1, LCOR, LDLRAD4, LIMS1, LLGL2, LMBR1, LMNB1, LPCAT1,
LRIF1, LRIG1, MACF1, MACROD2, MAN2A1, MAP3K2, MAP3K7, MAP4K3, MARK3, MAST2, MBTD1, MCCC2, MCM4, MCM9, MDN1, MED13, METTL16, MGA, MGAT5, MGMT, MKI67, MLEC, MON2, MROH1, MRPL13,
MTDH, MYO5C, MYOF, MZT2B, NAP1L1, NBEAL1, NCAPG2, NCKAP5, NCOA2, NCOR1, NDUFAF6, NECTIN2, NFATC3, NIPAL2, NOL11, NOS1AP, NPDC1, NPM1, NR2F2, NRG3, NSD1, NSD2, NTN1, NUCKS1, NUP153,
NUP98, NXNL2, OGA, OLA1, P4HB, PAFAH1B1, PAN3, PARD3, PARD3B, PBRM1, PBX3, PCMT1, PCNT, PCSK6, PCYOX1, PDIA6, PDPR, PDS5A, PDS5B, PDXDC1, PERP, PGR, PHF14, PHIP, PIK3C2A,
PIK3R1, PITPNC1, PKN2, PLCB1, PLCB4, PLEC, PLXDC2, PMEPA1, POLR2A, POM121C, PPDPF, PPM1D, PPP1R12A, PPP3CA, PPP4R3A, PPP4R3B, PPP6R2, PPP6R3, PRKAR2A, PRKDC, PRKRIP1, PRPF6, PRPF8, PRR11, PRRC2B,
PRRC2C, PSD3, PSMA3, PSMC3, PTBP3, PTPRA, PUM1, PUM2, R3HDM1, R3HDM2, RAB11FIP3, RACK1, RALGAPA1, RALY, RAP1B, RARS2, RASSF8, RBFOX2, RBL2, RBM15, RBM39, REV3L, RFC3, RGS6, RHOBTB3,
RMND1, RNF115, RNF216, ROCK1, RPL13A, RPL14, RPL15, RPL30, RPL35, RPL37A, RPL4, RPL7A, RPL8, RPLP0, RPLP1, RPN1, RPRD2, RPS11, RPS12, RPS14, RPS19, RPS2, RPS21, RPS29, RPS3,
RPS6KB1, RPS8, RPS9, RTN4, SAP130, SCAF8, SCAI, SCUBE2, SEC16A, SEC63, SECISBP2, SENP6, SERPINA2, SET, SETD5, SF3B3, SGMS1, SH3BP5, SIDT1, SIN3A, SIPA1L1, SIPA1L3, SKA2, SLC12A2, SLC1A5,
SLC24A3, SLC25A2, SLC25A3, SLC39A6, SLC44A1, SMARCC1, SMC4, SMG6, SMURF2, SMYD3, SOS1, SPAG9, SPG7, SPIDR, SPNS1, SPPL2A, SQLE, SRRM1, SRRM2, STAU1, STRN3, SULF2, SUPT16H, SYNE2, TAF15,
TAF3, TAOK3, TAPBP, TBC1D5, TCF12, TCF25, TET2, TET3, TFF1, TFRC, THOC2, THOC7, THSD4, TLK2, TMBIM6, TMCC1, TMED8, TMEM164, TMEM245, TMF1, TNRC18, TOP1, TOP2A, TOP2B, TPD52L1,
TPT1, TPX2, TRA2A, TRAPPC9, TRIM24, TRIM28, TRIM33, TRIO, TRIP12, TRIR, TRPM7, TTC3, TUBA1B, TUBB, TUBB4B, UBC, UBE2K, UBE4B, UBR3, UBR5, UBXN4, UPF2, USP34, VKORC1L1, VPS13B,
VTI1A, WAC, WDFY3, WDR73, WWOX, WWP1, XBP1, XPO1, XPO4, XXYLT1, YWHAE, YY1, ZBTB1, ZBTB35, ZC3HAV1, ZDHHC20, ZMYM2, ZMYM4, ZNF407, ZNF638, ZNF644, ZNF652, ZSWIM6, ZXDC
